CPC016 NEU 24H-nbi 27914 hydrochloride-10.0
Homo sapiens, Enrichr library LINCS L1000 Chem Pert

Set type: genes differentially expressed after treatment with a drug or compound
Resource: https://clue.io/

Up-regulated or higher (31):
ADAMTS8, AKAP13, ASRGL1, ATN1, ATP2A3, AURKA, CDHR1, CLDN7, CNMD, DPP4, DRAM1, DTL, EIF4E2, ESR1, FAM234B, GINS3, GRID2, GRK4, H2BC8, HUS1, IGKC, MAN2B1, PDIA5, PMAIP1, PTK2B,
RAB3GAP1, RBM15B, RRP8, SMC1A, SNCA, SYNGR3

Down-regulated or lower (47):
AARS1, ADAR, ADCK2, ALDH18A1, ALDH9A1, ALDOA, ALDOB, ARHGAP26, ARMH3, ATP5MJ, BLNK, BLOC1S1, CALU, CAST, CDC45, CERS4, CLEC1B, CTSE, CWH43, DMPK, EIF1AX, FUBP1, GABRA2, GFPT1, GPR88,
HESX1, IER3, ITGB3BP, ITIH4, KIAA0319L, KIFBP, LINC01558, LPCAT4, NCKAP1, NHLRC2, NPM1, OPLAH, PRDM16, STAMBP, TCF3, TRPM3, TXNRD1, ZNF132, ZNF787, ZNF79, ZNHIT3, ZNHIT6
